Organism: Homo sapiens
Source: Enrichr library LINCS L1000 Chem Pert
Set type: genes differentially expressed after treatment with a drug or compound
Resource: https://clue.io/

Up-regulated or higher (62):
- ACBD3 (acyl-CoA binding domain containing 3)
- ALDH3A2 (aldehyde dehydrogenase 3 family member A2)
- ANK1 (ankyrin 1)
- AOX1 (aldehyde oxidase 1)
- APOA1 (apolipoprotein A1)
- ARID4B (AT-rich interaction domain 4B)
- ATP1B1 (ATPase Na+/K+ transporting subunit beta 1)
- ATP2A3 (ATPase sarcoplasmic/endoplasmic reticulum Ca2+ transporting 3)
- BRD3OS (BRD3 opposite strand)
- CD33 (CD33 molecule)
- CEBPZ (CCAAT enhancer binding protein zeta)
- CHAC1 (ChaC glutathione specific gamma-glutamylcyclotransferase 1)
- CLCNKB (chloride voltage-gated channel Kb)
- COPS7B (COP9 signalosome subunit 7B)
- COPS8 (COP9 signalosome subunit 8)
- CTNNAL1 (catenin alpha like 1)
- CTNS (cystinosin, lysosomal cystine transporter)
- CXCR4 (C-X-C motif chemokine receptor 4)
- CYP1A2 (cytochrome P450 family 1 subfamily A member 2)
- DKFZP434A062 (uncharacterized LOC26102)
- DTNA (dystrobrevin alpha)
- EXOSC4 (exosome component 4)
- FBXO7 (F-box protein 7)
- FERMT2 (FERM domain containing kindlin 2)
- FSD1 (fibronectin type III and SPRY domain containing 1)
- GAPDH (glyceraldehyde-3-phosphate dehydrogenase)
- GJB3 (gap junction protein beta 3)
- GPATCH8 (G-patch domain containing 8)
- H2BC8 (H2B clustered histone 8)
- IGHM (immunoglobulin heavy constant mu)
- IGHMBP2 (immunoglobulin mu DNA binding protein 2)
- ITGB1BP1 (integrin subunit beta 1 binding protein 1)
- ITPK1 (inositol-tetrakisphosphate 1-kinase)
- ITPR1 (inositol 1,4,5-trisphosphate receptor type 1)
- KCNK5 (potassium two pore domain channel subfamily K member 5)
- KLHL9 (kelch like family member 9)
- KLK8 (kallikrein related peptidase 8)
- KPNB1 (karyopherin subunit beta 1)
- LAX1 (lymphocyte transmembrane adaptor 1)
- LRTM1 (leucine rich repeat transmembrane protein 1)
- MAPK1IP1L (mitogen-activated protein kinase 1 interacting protein 1 like)
- MARS1 (methionyl-tRNA synthetase 1)
- MLEC (malectin)
- NPEPL1 (aminopeptidase like 1)
- NPM1 (nucleophosmin 1)
- NPR2 (natriuretic peptide receptor 2)
- NR4A2 (nuclear receptor subfamily 4 group A member 2)
- NRIP3 (nuclear receptor interacting protein 3)
- OLFML2B (olfactomedin like 2B)
- PATJ (PATJ crumbs cell polarity complex component)
- PHKA1 (phosphorylase kinase regulatory subunit alpha 1)
- PRR14 (proline rich 14)
- PTMA (prothymosin alpha)
- REEP4 (receptor accessory protein 4)
- RELB (RELB proto-oncogene, NF-kB subunit)
- RPA1 (replication protein A1)
- RREB1 (ras responsive element binding protein 1)
- TAFAZZIN (tafazzin, phospholipid-lysophospholipid transacylase)
- TBC1D1 (TBC1 domain family member 1)
- TJAP1 (tight junction associated protein 1)
- YME1L1 (YME1 like 1 ATPase)
- ZNF365 (zinc finger protein 365)

Down-regulated or lower (45):
ABHD2 ACSBG1 AHNAK AKR1C1 AP3D1 APBA1 APC APC2 ARHGAP25 ATXN7L1 BAHD1 BMP10 C1orf35 CALML4 CD8A CEACAM1 CEP83 CIB2 CLDN7 CPS1-IT1 CSNK1A1 DIPK2B DOCK6 EIF3M FAM120A
GABRP GLP2R GUCY1B1 HCG4B LYRM1 MTF2 NOP14-AS1 PAPPA2 PPIG PUM2 WDR26 ZNF783 ZNF79 ZNF839 ZNHIT2 ZNHIT6 ZPBP ZSCAN12 ZSCAN16 ZYX

Gene set: CPC004 HCC515 6H-salsolinol hydrobromide-10.0
